# BRD-K32761691

Organism: Homo sapiens
Source: Harmonizome dataset LINCS L1000 CMAP Chemical Perturbation Consensus Signatures
Set type: small molecule perturbation
Association: gene-small molecule associations by differential expression of gene following small molecule perturbation
Measurement: gene expression by L1000 assay

Increased expression (1):
MEF2C

Decreased expression (4):
DCUN1D4 PGAM1 KPNA1 ARPP19
